Set: CPC006 HT29 6H-pac 1-10.0
Species: Homo sapiens
Database: Enrichr library LINCS L1000 Chem Pert
Set type: genes differentially expressed after treatment with a drug or compound
Resource: https://clue.io/

Up-regulated or higher (19):
- AASS (aminoadipate-semialdehyde synthase)
- ABCA4 (ATP binding cassette subfamily A member 4)
- ACSBG1 (acyl-CoA synthetase bubblegum family member 1)
- ADH5 (alcohol dehydrogenase 5 (class III), chi polypeptide)
- BIRC2 (baculoviral IAP repeat containing 2)
- C5 (complement C5)
- ERAL1 (Era like 12S mitochondrial rRNA chaperone 1)
- GADD45B (growth arrest and DNA damage inducible beta)
- HOMER2 (homer scaffold protein 2)
- JPT2 (Jupiter microtubule associated homolog 2)
- MVB12B (multivesicular body subunit 12B)
- MYO1F (myosin IF)
- NKAPD1 (NKAP domain containing 1)
- PRAF2 (PRA1 domain family member 2)
- SH3BP5 (SH3 domain binding protein 5)
- TANK (TRAF family member associated NFKB activator)
- TBC1D1 (TBC1 domain family member 1)
- TLCD3A (TLC domain containing 3A)
- UTP25 (UTP25 small subunit processome component)

Down-regulated or lower (11):
ICAM3, EGFR, ASB1, BTN3A1, HROB, ITGB5, OXCT1, GFI1B, RPN1, KRIT1, DUSP4
